Gene list: MS4A5
Species: Homo sapiens
Database: Harmonizome dataset LINCS L1000 CMAP CRISPR Knockout Consensus Signatures
Description: membrane-spanning 4-domains, subfamily A, member 5. This gene encodes a member of the membrane-spanning 4A gene family. Members of this nascent protein family are characterized by common structural features and similar intron/exon splice boundaries and display unique expression patterns among hematopoietic cells and nonlymphoid tissues. Though this member is not expressed in hematopoietic cells specifically, it may be involved in signal transduction like many of its related family members. The gene encoding this protein is localized to 11q12, among a cluster of family members. [provided by RefSeq, Jul 2008] (NCBI Entrez Gene Database, 64232)
Link: https://ncbi.nlm.nih.gov/gene/64232
Set type: gene perturbation
Association: gene-gene associations by differential expression of gene A following perturbation of gene B
Measurement: gene expression by L1000 assay

Increased expression (250):
PLK1, SERPINA1, TCIM, MBOAT7, MBD1, IKBKE, XPO7, P4HB, HS2ST1, KLHDC2, EEF1A2, GUCY2C, UBE2S, IMPA2, NRGN, SNAP25, ACTG2, MTUS1, C3, PCSK1, WNT5A, APLP2, PLCB1, NID1, SERPINB9,
PGGHG, LMNB1, CALR, DLK1, GABRP, TBX3, RRS1, MMP7, FASN, WDR7, ALDH1A1, EIF5A, PRPF31, PRKDC, MSX1, MAN2A1, KLHDC3, TAF15, PBX1, A2M, PRMT1, CCNA1, SRSF1, SDC2, TFPI,
VCAN, FLNA, DMD, RASGRP1, TFDP1, DPYSL3, SLC47A1, EFR3A, RAB25, SFTPA2, PTCH1, TRPS1, SPOCK1, FARP1, PLEKHJ1, MED1, SCD5, NNMT, SCARB1, FRY, FSD1, CLU, FNDC3B, DLD, F13A1,
SFTPB, PPP1CC, ATP1A1, AGT, XIC, SLC22A4, SORBS2, NPTX1, RGCC, ADISSP, RNASE2, LMO3, CD99, MPZL2, BSG, RUVBL1, LIMCH1, ASRGL1, GNAS, WFDC1, NUCKS1, CANX, GRB14, HELLS, TSEN34,
PCMTD2, GLUL, PCBP2, S100A8, GOLGA8A, KIF20A, ANP32A, CX3CR1, LYZ, OBSL1, CST3, ADAM28, RUFY3, FMO5, MEX3D, TMED2, FGF9, HAMP, PTPRE, MRPL12, UNG, ZNF185, WDFY3, EPCAM, LY6D,
MAP3K5, ERC2, UBE2E3, FRAT2, PAFAH1B1, CNOT3, PSMD7, FHOD3, PPP5C, MGP, SCAMP1, SLC75A1, ID1, ZNF83, PRPF4, NFATC3, CHST2, ASF1B, SCRIB, GABBR2, SERPINB4, HNRNPA0, PALMD, PDLIM3, TLR4,
IER2, BCLAF1, MYBL2, EIF4B, NEK2, UCHL5, ENTPD4, ZDHHC17, SHC1, SLC17A7, PDZK1, ST3GAL1, HHEX, MAN1A2, INSIG1, HNRNPA3, RFC5, PCP4, APOA2, ERP29, TLCD3A, CROCCP2, TRMT5, TMEM259, HOPX,
DGKZ, SMC1A, AMIGO2, S100A7, UBR5, DAZAP1, DES, BTG2, TPX2, POLD1, TMX4, ASCL1, METAP2, PSMC3, HSPA13, RBBP7, CIT, ETNPPL, SERPINA3, SNRPA, FOXM1, BCAP31, SLC25A6, KRT18, SGCG,
P2RX4, YBX3, PUF60, CBX6, SERPINB3, EIF3E, SIRT3, GNLY, GABBR1, HS3ST1, DDR2, PCGF2, NPTXR, C4BPA, F3, GPAA1, GANAB, IL27RA, NT5DC2, MAP2K6, EIF2S3, MPP1, TRHDE, CNOT8, HNRNPM,
SLC7A5, CACNB2, CACNA2D2, MYH11, RALGPS1, CTSB, LPCAT1, ATP5F1A, CDCA3, TRPM4, H1-10, HEY1, MDFIC, PFN2, TIA1, PRC1, TACC3, FZD10, ASAP1, NDFIP1, AMPH, SLC25A37, CAMK2N1, GNS, CD302

Decreased expression (248):
IFI27 ASS1 ANXA3 GPRC5A SPRED2 RRAGD COG7 EFNB2 TSPAN8 CXCL10 MX1 HSPA2 FIS1 HTRA1 RND3 BIRC3 SULT1C2 SLC12A2 LGALS3BP ADIRF TRIB2 CEACAM6 CXCL13 RPS27L CD320
F2RL1 IFI6 TGFBI STEAP1 KLK5 NUPR1 RELB MMP9 AOC1 FABP5 ASAP2 AUTS2 COCH S100P H1-2 PCK1 ATF3 PSMB9 H2BC5 CXCL11 IFI44L ANK2 PHLDA2 RNF144A CLTB
CTSK NSG1 CLEC3B MYO1B EIF1AY ATP6V1D PRSS3 IFRD1 YAP1 COMP LCN2 LGALS4 HSD17B12 C21orf91 TPSAB1 MYCN ITGB4 PLVAP HEPH UCHL1 QPRT GADD45A IFI44 CAV2 CEBPG
GPX7 NOTCH1 SNAI2 PNP ZMAT3 PJA1 SLC16A4 LRRC15 HMOX1 LPAR1 PTK2B WT1 CCND2 ATP5MJ CDH17 CYBRD1 H2AC6 MLF1 TWIST1 ISG15 CCL20 IFIT3 FUT8 CEMIP ISLR
BTG3 KLF4 CLIC5 PDGFC TIMM8B SPRY1 CSRP2 UBQLN2 H2BC12 TAX1BP3 ARHGAP29 CRYAB ABAT TFDP2 ITM2C DEFA4 RGS2 IL13RA2 PLK2 NPC2 IRF1 AKR1C2 C11orf24 PLGRKT NID2
ARG1 PCOLCE2 FAM171A1 CHAC1 CXCL9 LGALSL TPD52L1 PXDC1 LAMC2 SGCB STC2 IFIT1 IER5 SNX11 CLGN ZNF165 KLHL24 ACP5 XPNPEP1 RSAD2 ARMCX1 SORT1 GPX3 ITCH SYNPO
STON1 MRPL48 HOXD3 GPM6B RIOX2 MAF HILPDA STXBP6 SPTAN1 SMURF2 AREG GAS6 CYP1B1 IRF7 PIP5K1B ELN SERPINE2 LGALS3 LTBP2 ITPRID2 CEACAM8 GSTP1 CTBS TAP1 IL18
ANXA4 ZIC1 ALOX15B KDELR3 GPR137B KLK6 FXYD1 MN1 AHR TNFSF10 LITAF CD38 CORO2B SLIT1 SPRY2 AGR2 GOLT1B COL17A1 SYNE1 AKR1C3 IGLL1 POLR2D RRAS PENK ADAMTS1
DDIT3 MALL JAG1 IRF9 GARS1 C1GALT1 LYRM4 ATOX1 CDC42EP3 PCDH9 TM4SF1 OAS2 SCG5 ICAM2 BAZ2B SSBP2 TRIP6 CLIP2 IFI35 AKR1C1 ETNK1 PLXNB2 TGFB3 KLF5 CASP10
CDR2L NCF4 MMP8 MSMO1 BIK WASL TMEM131L MAL IFIT5 ZNF410 ZNHIT1 TPD52 CTTN CDH3 ERCC1 CHST15 TSKU GUCY1A1 FOLR3 KLK7 FABP1 AEBP1 ALDOB
